9hr thioridazine
Rattus norvegicus, Enrichr library TG GATES 2020

Set type: genes differentially expressed in rat or human cells and tissues after a compound
Resource: https://toxico.nibiohn.go.jp/english/

Genes (129):
Nr1i2, Mtmr7, Hes1, Hamp, Gadd45a, Tmem38b, Sparcl1, Mx2, Ctdspl, Etfrf1, Clec14a, Mrpl47, Socs2, Islr, Polr1e, Znrf2, Cep152, Nectin2, Fgf1, Wasl, Itpr1, Tsku, Hs2st1, Ppif, Slc6a6,
Cemip2, Ppargc1b, Cyp4a8, Fmo3, Idnk, Got1, Elapor1, Pfkfb1, Tspo, Glrx, Mcpt1, Eef1akmt2, Dhcr7, Nrg4, S1pr3, Pptc7, Bkgd, GM14744, Chn2, Fndc4, Scnn1a, Wasf1, Abhd13, Map2k6, Acot4,
Arl11, Tom1l2, Abhd5, N4bp2l1, Por, Mmachc, Spring1, B4galnt1, Prnd, Edem1, Slc25a25, Ugt2b1, Cyp7a1, Noct, Tent5a, Dcaf13, LOC102549203, Pdk4, Slc41a3, Cry1, Fkbp5, Cyp3a9, Pabpc1l2a, Ppcs, Gldc,
Pla2g2a, Pla2g2d, Cyp4b1, Tent5c, Gadd45g, Nceh1, Tent4a, C7h19orf25, Arrdc3, Nmnat3, Dusp6, Mmd2, Lin7a, Apcdd1, Zfp354a, Mfsd2a, Ccdc77, Timm9, Pak1ip1, Gpd1l, LOC100911498, Fads1, Rell1, Atl2, Pla2g12a,
Ndufaf4, Timm8a1, Cdkn2d, Psmc6, Gck, Abhd15, Pmm1, Polg2, Traf6, Coq10b, Gadd45b, Tfrc, Lgalsl, Cgn, Asl, Dhdds, Ptdss2, Omd, Alas1, Fbxo5, Onecut1, Slc25a15, Gpcpd1, Mgp, Crppa,
G0s2, Bcl6b, Aco2, Cxhxorf38
